Organism: Rattus norvegicus
Source: Enrichr library DrugMatrix
Set type: genes differentially expressed in rat or human cells and tissues after a compound
Resource: https://ntp.niehs.nih.gov/drugmatrix/

Up-regulated or higher (292):
Esd, Ifit3, S100a4, Sae1, Popdc2, Tgm2, Tmem176a, Il33, Msl2, Jam2, Cdc42, Dcn, Cubn, LOC100910973, Cdc50a, Spcs3, Tpm4, Nfe2l2, Zeb1, Ctla2a, Dlc1, Lgals3, Psma5, Acp5, Rbis,
Cdkn1c, Ddx6, Ethe1, Srsf5, Tsc22d4, Wdr1, C1qc, Tspan8, Rps5, Cxcl11, Pnrc1, Oas1k, Cd14, Cnn3, Hif1a, Mal2, Slc4a4, Abt1, Eps8, Tagln2, Eif4a1, Rpl10, Vnn1, Cryab, Cxcl1,
Ctss, Stat3, Rnaset2, Ehhadh, Gadd45a, Pnpla2, Adh1c, Kmt2b, Itprid2, Pabir1, Cp, Lcn2, Psma2, Epcam, Junb, Tnfrsf12a, Rab17, Ostf1, Apcs, Rps19, Sub1, Pttg1ip, Atf3, Snrpel1, Vim,
Cd63, Eif3h, Nupr1, Ppargc1a, Tcp1, Tsc22d3, Mtch2, Rwdd4, Ccn2, Sult1c2a, Tns1, Lypla2, Tmem252, Sik1, Xpo1, Rps20, Chmp6, Fos, Dstn, Dusp5, Acta2, Cxcl10, Lgals3bp, St3gal6, F3,
Psma4, Hspa5, Loxl1, Per1, Nap1l1, Tmub1, Hr, Tyrobp, Ugdh, Hnrnpk, Mgp, Txnip, Acaa1b, C1qb, Glycam1, Psmc5, Rps6, Psmc1, Nr1h4, RT1-Da, Tuba1b, Bzw2, Plet1, Adamts1, Ccl6,
Ier2, Vmp1, Lrrfip1, Rack1, Vegfa, Ppfia4, Acox1, Rin2, Rps11, Araf, Immt, Csrp1, Ldhal1, Irf7, Clcnka, Vps25, Hadhb, Ptcd3, Pnrc2, Slco4a1, Ctsd, RGD1561181, Sdcbp, Clu, Zwint,
Wbp1l, Btg2, Kctd1, Nfib, Tmbim6, Gem, Pgam1, Isca2, Sult1a1, Use1, Klf6, Mrps7, Psma6, Rps8, Ube2b, Samd9, Pck1, Irf9, Rab11b, Mtmr11, S100a9, Txn1, Zfp36, Gpx2, Ywhah,
Wfdc2, Smad5, Rfc1, Tmed9, Phlda1, Cdh1, Gstp1, Dis3l, Tsc22d1, Ppp1cb, Atp1b1, Cldn3, Ankrd13c, Spp1, G6pc1, Col4a1, Capg, Nme2, Rheb, Dab2ip, Rpl23, Uqcrc2, Cdv3l1, Havcr1, Grpel1,
Rab11a, Pbld1, Carhsp1, Psme1, Arf4, Rps3a, Ephx1, Cpt1a, Zfand6, Plat, Rarres2, Pold4, Fcgrt, Slc45a3, Crem, Depp1, Ivns1abp, Lyz2, Slc25a25, Pfdn5, Timm8a1, Derl1, Hnrnpa1, Anxa1, Gamt,
Cpq, Rpl32, Hspa8, Hadh, Stt3b, Fth1, Plpp3, Usp18, Plod2, Ldha, Adtrp, Ddi2, Acadl, Trap1, Ifrd1, Cebpd, Herpud1, Rpl10a, Atp6ap2, Cd74, Lamtor2, Myh9, C1qa, Decr1, Shisa5,
Abca2, Slc34a2, Glod4, Comt, Apoe, Ibsp, Wls, Tgif1, Ca2, Glul, Xylb, Laptm4b, LOC120101643, Acaa2, Sulf2, Ctsh, Atp6v1f, Fgl2, Pla1a, Atp2b1, Akr1b1, Npm1, Zfp36l2, Dpys, Cr1l,
Ctsl, Alcam, Psme2, Irf2bpl, Gclm, Zfp36l1, Son, Sert1, Etnk1, Cib1, Emc3, Agrn, Farsb, Gda, Hprt1, Pdlim4, Psmd6

Down-regulated or lower (308):
Aadat, Abcf2, Abhd14b, Acsl4, Acsm2, Acss2, Acy1, Acyp1, Adi1, Ahcy, Aifm1, Akr1a1, Akr7a3, Ankrd10, Anpep, Apoo, Arap1, Arid2, Arl2bp, Aspa, Atp5f1a, Atp5f1c, Atp5f1d, Atp5mc1, Atp5mc2,
Atp5mc3, Atp5po, Atp6v0b, Atp6v1c1, Bag6, Banf1, Bckdk, Bex3, Bkgd, Bnip3l, Bola3, Bri3, Bsg, C18h18orf32, Calb1, Calm3, Calml4, Camk2n1, Cbs, Cbx6, Ccdc126, Ccdc47, Cd99l2, Ciapin1, Cisd1,
Cisd3, Clpx, Cltrn, Cmbl, Cmpk1, Coa5, Coprs, Cops9, Cox14, Cox19, Cox5a, Cox7b, Cpeb4, Cpsf4, Crat, Crtap, Crym, Cryz, Cstb, Ctbp1, Ctdsp1, Cul3, Cuta, Cwc27, Cxcl12,
Cyb5a, Cycs, Cyp2e1, Dao, Dcxr, Ddc, Defb1, Degs1, Dgkg, Dhrs3, Dhtkd1, Dio1, Dnpep, Dpp4, Dpp7, Dram2, Dus1l, Dusp7, Echs1, Eef1b2, Eef2, Egf, Egln1, Ehd1, Eif2s1,
Eif4g2, Elovl1, Emc10, Enpep, Ephx2, Erp29, Espn, Ezr, Fads1, Fahd1, Fahd2a, Fbln5, Fbp1, Fbxl5, Fbxw5, Fuom, Fxyd2, Gal, Galnt11, Gatm, Gc, Gclc, Gfm1, Ggh, Glb1,
Glod5, Glyatl2, Gnb1, Gpx3, Grhpr, Gsta2, Gsta3, Gstt3, Haao, Hao2, Hbs1l, Hmga2, Hnmt, Hsbp1, Iah1, Igfbp5, Igsf11, Inhbe, Inmt, Isoc2b, Ivd, Kcna2, Kctd6, Kdelr1, Kgd4,
Khk, Kifc1, Krt7, Lactb2, Lamp1, Lamtor1, Lamtor4, Ldhb, Ldhd, LOC100125365, LOC103690178, LOC302085, LOC690109, Lrp2, Lrpap1, Lsm10, Lypla1, Mbd3, Mcee, Mcrip2, Me1, Mesd, Mgat4b, Mgst1, Micos10,
Mpc1, Mpp1, Mpst, Mrpl15, Mrpl16, Mrpl28, Mrps16, Mrps25, Msmo1, Msrb1, Mtarc2, Ndufa3, Ndufa5, Ndufaf8, Ndufb11, Ndufb5, Ndufb8, Ndufs7, Nherf1, Nipsnap1, Nlgn2, Nnt, Nptxr, Nr2f6, Nrep,
Nudt4, Odc1, Osgin1, Pacc1, Pah, Papss1, Park7, Pcca, Pdcd6ip, Pgap6, Pgrmc1, Pkig, Podxl, Ppp1r1a, Ppp2ca, Prdx1, Prmt2ip, Prodh2, Prph, Prpsap2, Prss8, Prxl2b, Psmb3, Psmb7, Psmd13,
Psph, PTHR1, Pts, Puf60, Pxmp2, Rab29, Rbm8a, Rbp1, Rexo2, RGD1564906, Rhot1, Rida, Rmnd5a, Rnf10, Rpl39, Rpl6, Rps10, Rps15, Rps17, Rybp, S100a1, Samm50, Sat2, Sc5d, Scoc,
Sdc2, Sdhb, Sdhd, Selenop, Serf2, Serp1, Sertad1, Sesn1, Sgta, Slc19a1, Slc22a18, Slc22a2, Slc25a3, Slc25a4, Slc25a45, Slc2a5, Slc37a4, Slc3a1, Slc66a2, Slc6a8, Slc7a12, Slco1a1, Smco4, Smpd1, Snx3,
Sostdc1, Sparc, Spp2, Sptbn1, Stmn1, Stmp1, Sumo3, Taldo1, Tff3, Thnsl2, Timm13, Timm17a, Tmem126a, Tmem14c, Tmem256, Tmem41a, Tmem50b, Tmpo, Tollip, Tpcn1, Tpt1, Trappc1, Trim35, Tst, Tubb4b,
Uap1l1, Upb1, Uqcrh, Vdac2, Vkorc1, Vps29, Wdr83os, Zfp469

Gene list: Ibuprofen-263 mg/kg in Corn Oil-Rat-Kidney-3d
